NFYA KD MOUSE GSE56838 CREEDSID GENE 1341 DOWN
Mus musculus (genes given as human orthologs), ChEA3 benchmark signatures

Content: genes that go down after a single transcription factor is knocked out, knocked down or overexpressed (GEO study)

Genes (276):
FGF17 DND1 MPND CDC25B EMP1 STRA8 AURKC TULP2 VWF SLC43A3 MAVS SLC39A4 MGAT4C FADS2 EBP SLC25A1 B4GALNT4 RCCD1 HSPB6 GM2A RDM1 PRAMEF12 KLK1 PLA2G1B ISYNA1
ANKRD37 MAP2K6 ZBED5 FAM25C DICER1 PDIA4 FBXO17 CCNB1 FETUB PNPO RAB34 SEPTIN9 TSIX CCND2 ADGRD1 ACAA2 ACAT2 PNRC2 WBP1 TTF2 DHTKD1 GPT2 RAD51C WFS1 ELOVL5
ACOT1 CETN2 ILF2 TMTC4 KLHL10 SAMD9L NKX6-3 SLC7A1 MTX2 ZBTB8B PLAC8 PTTG1 CRIP1 AIFM1 PRKACA ITPKA PIMREG GOT1 A2M G3BP1 TMEM45A AASS GPRC5B SSBP4 NLRP14
LRRIQ4 EHHADH PRMT8 PECR BRWD3 HSP90B1 CCNG2 BCAT1 DPYSL3 PGGHG LTB MKI67 KDM4A METTL27 PSAT1 MFGE8 TMEM191C PM20D1 PGP TNFSF13 FOXRED1 COMMD10 GJB3 LEFTY1 SLC11A1
FAM111A AK2 POGLUT2 TOR4A GSTA3 TCL1A BBS2 CDC14B TENM3 MYO1F MYH3 RPL39L CEP164 MORN4 CLCNKB PGK1 SMOC1 ATP10D HHEX CCDC89 EIF3I AMER1 CYB5B TUBB3 REC8
ACBD7 PLA1A CCDC160 KLF2 GJB5 SAPCD2 TSPO SLC47A1 RHPN2 CYP20A1 KYAT3 MRPL41 CDC6 IGFBP2 EXOSC1 ALDH18A1 ARRB1 SLC2A8 KLHL13 IDH2 MTHFD2 PDCL TM7SF2 PSPH ACCSL
YIF1A NDRG4 BNIP3 EDF1 STARD4 PHPT1 SPTSSA RLBP1 HOPX STMN2 DRC9 CYP39A1 BLNK IVD ACTN3 CCNB2 SMARCD3 NOTUM H3C2 EGR1 IFITM3 RRM2 CPT1A IFI35 RNF145
SFRP1 ANO9 DHX16 GPX7 MANBA PPDPF LAMTOR4 CEP68 CELA1 RNF5 TUBB2B RCN3 COX6B2 TPI1 CETN3 ANP32A CHAC1 PRDM14 IARS1 GNA15 HINT2 PCK2 LY75 SMTNL2 MEP1B
ECHDC2 TEKT1 ZDHHC12 SNRNP25 SUSD2 KANK4 CALCA CCND1 LACTB2 UBE2C AIM2 TMEM160 CAPSL NUPR1 CSAD IER3 SEMA4A MEI4 PLS3 MTAP RFX5 PHGDH DHCR7 SMPDL3B PHYH
REC114 EGLN3 CBR3 POLR3GL ARRDC4 GTSF1L THY1 PDGFRB NANOG PDCL2 ERGIC1 FAR1 H2AX TMEM256 PLAAT3 PDK3 AURKB DNAJC12 CALCOCO2 GSTM2 HTRA1 SLC15A1 SDF2L1 PYCR1 CHSY1
NT5C LIX1L LRRC8D CKS1B PFKP PSME2 CEACAM20 ALKBH6 MYO5C PPP1R1A NQO2 CEACAM1 DNAAF4 MYL7 APOBEC1 HMGN5 INHBB COX7A1 TK1 CDC25C MYH14 OOEP NDRG2 CFAP144P1 ACSL3
SLC7A5
